# MTOR knockdown 96h A375

Organism: Homo sapiens
Source: Enrichr library L1000 Kinase and GPCR Perturbations
Set type: genes differentially expressed after knockdown, knockout, mutation or overexpression of the named gene
Resource: https://clue.io/

Up-regulated or higher (300):
METTL4, DRG2, KCNJ9, TRMT2A, CYLC2, IRS4, MGP, TNP2, ARHGAP25, KCNK13, MDM4, BIN3-IT1, DECR1, ROS1, RGS12, PLA2G2F, STMN3, RBM39, SCN8A, TMEM80, PRY, TPM1, RFXAP, PTPN14, CROCCP3,
BTN2A1, FBXW10B, FBXW11, KIAA0753, MAU2, COL8A1, CEP295, NPFF, BUB1B, COLQ, APBB3, ZNF7, SMCHD1, ITFG2, SLC2A4, SLC12A6, HIF1A, FLJ11292, WSCD2, CCT5, P2RX3, SLC43A1, RBM26, CHRNB3, DDR1-DT,
MBL1P, CDH15, PDK2, POU6F2, PTPN1, ZNF749, HOOK2, VPS13B, RPL7, PAK1, RS1, BAZ2B, FBXL8, CLCA4, JHY, KLHL22, MAGI2, ZNF529, VCPIP1, GON4L, CRYBG2, NSG1, LOC257152, AFDN, KRIT1,
BTN2A2, TLX2, HOXD12, HERC4, PLCB3, ADGRE3, CCDC40, SPATA31C2, DLX4, KDM4C, GSTCD, ZNF550, DIAPH2-AS1, POLM, FLI1, MARCHF6, SLC24A1, SATB1, SESN1, KCNQ4, LRRC14, ZBTB7C, ZNF215, CYSLTR1, HYDIN,
PDE5A, TRPC5, FAM149B1, MC3R, PEX7, BAG5, BRSK2, DDX47, PDLIM4, RAPSN, DRD3, RPL15, SCAND1, PKDREJ, MEG3, KPNA5, NFRKB, TMOD2, MAGEB3, GBX2, EFEMP2, KRT19P2, BTN2A3P, GNAT2, MCHR1,
TRPM1, CTIF, CEP192, ALX3, MAPK4, VPS54, ZBTB48, GCNT4, PSG11, MTRF1L, SPSB3, TBX1, POMT1, TAP2, PARVA, HGC6.3, AVPR1A, ZKSCAN8, DDX3X, EDDM3A, RNF146, PCDHGA11, PTCD2, TRIP11, NPAP1,
TNNI2, AGTR2, C1orf35, KCNMB3, FAM215A, ETAA1, PRDM16, SCARF1, TEX12, SPIN2A, DOCK5, RBBP4, CASP4, TAF7L, SOX1, DLC1, SLC12A4, NMUR1, EFR3B, LY6G6E, PDAP1, IER3IP1, MCPH1, CACNA1C, TRPA1,
CTAGE11P, SPTB, DDX43, CRX, ZNF440, OTUD7B, ARFRP1, GPX5, OSBPL10, B9D1, ATP8B2, RAD52, ZFTRAF1, TNPO2, SLC1A7, ZBTB33, ZPR1P1, TM9SF4, CEP164, HESX1, ZNF224, LOC57399, TBC1D22B, CCKAR, ZNF471,
ADAM3A, CYP2U1, PDZD7, RNF32, AXIN1, SOBP, IL22, ELAC1, HES2, MTNR1A, B3GALT4, FGF22, LAMC2, TP63, AKAP4, IDUA, POU3F3, ADAMTS13, RBBP9, CDKAL1, SPTLC3, ANKH, CHN1, MGC2752, NOS3,
OVOL2, ITM2B, H2BC3, ALX4, LPAL2, FGFR2, GNGT1, CNTLN, MYH13, COMT, TEF, CBFA2T2, YIPF4, ZNF79, FETUB, TAF6L, OR2J2, MSH4, RBMXL2, PRDM9, TRIM46, SBF1, LGALS3, RTEL1, ZCCHC4,
CYP2A7P1, AP4S1, PPBPP2, SLC7A4, P2RX2, ZNF10, RAG2, MAGIX, EPM2A, DDX4, RASA3, ELF2, RAB40A, PNPLA2, NCOR1, HOXD3, SSTR5, CRISP1, PCDHGA3, DRAP1, PKD1, PSORS1C1, CHAT, ZNF81, FGF8,
SUPT5H, WFS1, ITPK1, CFAP46, GALE, ADRA1A, SOX18, SPAG11A, ST7L, ABL1, HEMK1, DEPDC5, AVP, GPR75, DLG5, LAMB4, ATN1, SLC4A7, FGF3, RFX3, LOC145678, CHIA, IFNW1, RAB28, PRMT8

Down-regulated or lower (300):
AAAS, ABRAXAS2, ACTR1A, ADAM17, ADAM20, ADAMTS20, AGFG1, AKAP5, AOC4P, ARNT2, ASAP3, ASIC4, ATAD5, ATP5PO, ATXN7L1, AVL9, AZGP1, B4GALNT1, BAHD1, BEND5, BIRC5, BMP8B, BTK, BUB1, C22orf31,
C2orf42, C3orf36, C6orf15, CABP5, CACNA1I, CACNG1, CAMK4, CCDC198, CCDC28B, CCDC82, CCND3, CCZ1, CD58, CDC20, CDC27, CDK20, CDKL5, CEACAM3, CEACAM4, CENPI, CENPS, CETP, CFAP410, CLCN5, CNNM2,
CNTN6, COMMD9, COX16, CPLX2, CPNE6, CPS1-IT1, CRYAA, CRYBB2P1, CRYGB, CSDE1, CST8, CSTF2, CT62, CTAGE1, CTSL, CYP2A13, DCX, DDIT4, DEGS1, DGCR11, DKFZP434A062, DNM1, DNM2, DPYSL4, DRD5,
DTNB, DUS2, DUSP3, DYNC2H1, ECH1, ECSIT, EEF1A1, EIF3J, ELOVL6, ERMP1, ERN2, EYA3, F12, FAM153A, FAM66D, FASTKD2, FASTKD4, FER1L4, FEV, FGF16, FKBP14, FN3K, FNDC8, FOXP3, FOXRED2,
FZR1, GABRA3, GABRR2, GDE1, GEMIN2, GEMIN8, GH2, GJB3, GJB4, GLB1L2, GMEB1, GOT2, GPATCH4, GPR107, GPR135, GPR52, GPRIN2, GTF2A2, HMGCS1, HNF4A, HSD17B4, HTR1D, HTR4, HTRA2, ICAM3,
IFNA6, ILK, KCNA3, KCNA4, KCNA6, KCNC2, KCNJ5, KIF5C, KLF12, KLHL18, KPLCE, KRT17, KRT35, KRTAP1-3, KRTAP5-9, LCOR, LDHAL6B, LGALS13, LHPP, LIM2, LIN7B, LOC100129250, LOC440792, LOC441601, LOC92249,
LRRC3, LRRN2, LSG1, LY6G5C, MAGEC1, MAP6D1, MAPKAPK3, MASP1, MC2R, MED31, MEIS2, MEN1, METAP2, MFN1, MKS1, MOGAT2, MRPL4, MRTFA, MYT1, NACA, NCLN, NDUFA9, NECTIN1, NENF, NF2,
NFKBIB, NIN, NOL10, NOX3, NPTX2, NPY2R, NSL1, NT5M, NUP188, OCLM, OGDHL, OPRM1, OR1A1, OR5I1, OR7A10, OR7A17, OSGIN2, OTULINL, OXA1L, PAK6, PCNA, PCSK6, PDCD2, PDE3A, PFN1,
PIK3R4, PITX3, PLA2G4A, PNLIPRP1, POLR3B, PPIE, PPP2R5B, PPP5C, PREX2, PRKAA2, PRKN, PRPS1L1, PSMB6, PSMD7, PUS7L, RAB3A, RANBP10, RARRES1, RGR, RGS6, RHO, RND2, RND3, RNF8, RPL23A,
RPL27, RPL31, RPL32, RPL41, RPL7A, RPL9, RPS10, RPS15, RPS18, RPS4X, RSPH14, S100A11, SART3, SCAND2P, SCARB1, SCNN1G, SDHA, SDHB, SDHD, SDK2, SEMA4G, SERGEF, SETD4, SF3B2, SLC16A5,
SLC22A2, SLC22A6, SLC24A2, SLC4A2, SLC5A2, SLC66A1, SLC67A2, SLC6A13, SLC6A7, SLCO1A2, SMIM7, SMTN, SNRNP200, SOX2, SUOX, TAF1, TAS2R13, TAS2R4, TCF20, TFAP4, TIMELESS, TIMM9, TK1, TLX3, TMEM151B,
TMPRSS4, TNFSF11, TNPO3, TOP3A, TP53BP2, TRAFD1, TRAP1, TRIM17, TRIM62, TRMO, TSPY1, TUBG1, TUBG2, USP2, VDAC3, VPS33B, WRNIP1, XCR1, ZMIZ1, ZNF174, ZNF484, ZNF507, ZNF671, ZSCAN32, ZZEF1
